Organism: Homo sapiens
Source: Harmonizome dataset CMAP Signatures of Differentially Expressed Genes for Small Molecules
Set type: small molecule perturbation
Association: gene-small molecule associations by differential expression of gene following small molecule perturbation
Measurement: gene expression by microarray

Increased expression (99):
- ACRV1 (acrosomal vesicle protein 1)
- CSN2 (casein beta)
- SLC35F6 (solute carrier family 35 member F6)
- DTX4 (deltex E3 ubiquitin ligase 4)
- CCNP (cyclin P)
- DRP2 (dystrophin related protein 2)
- FARP1 (FERM, ARH/RhoGEF and pleckstrin domain protein 1)
- MAN1C1 (mannosidase alpha class 1C member 1)
- RARG (retinoic acid receptor gamma)
- PSG6 (pregnancy specific beta-1-glycoprotein 6)
- LPAR2 (lysophosphatidic acid receptor 2)
- LPIN1 (lipin 1)
- P2RX5 (purinergic receptor P2X 5)
- LOC729164
- RUNX1 (RUNX family transcription factor 1)
- RAB15 (RAB15, member RAS oncogene family)
- CDH18 (cadherin 18)
- PSIP1 (PC4 and SRSF1 interacting protein 1)
- PI4KB (phosphatidylinositol 4-kinase beta)
- EXTL2 (exostosin like glycosyltransferase 2)
- PLIN2 (perilipin 2)
- BMP10 (bone morphogenetic protein 10)
- WIZ (WIZ zinc finger)
- JUN (Jun proto-oncogene, AP-1 transcription factor subunit)
- KRT17 (keratin 17)
- NKIRAS2 (NFKB inhibitor interacting Ras like 2)
- PCOTH (prostate and testis expressed opposite C1QTNF9B and MIPEP)
- INA (internexin neuronal intermediate filament protein alpha)
- ANG (angiogenin)
- CLEC11A (C-type lectin domain containing 11A)
- ATP13A3 (ATPase 13A3)
- AGRN (agrin)
- PRKCD (protein kinase C delta)
- PAX1 (paired box 1)
- SFTPB (surfactant protein B)
- OASL (2'-5'-oligoadenylate synthetase like)
- SBNO1 (strawberry notch homolog 1)
- NUP214 (nucleoporin 214)
- IKBKB (inhibitor of nuclear factor kappa B kinase subunit beta)
- CD5 (CD5 molecule)
- ABHD6 (abhydrolase domain containing 6, acylglycerol lipase)
- CHST11 (carbohydrate sulfotransferase 11)
- RSL1D1 (ribosomal L1 domain containing 1)
- ATOSB (atos homolog B)
- SLC10A1 (solute carrier family 10 member 1)
- ATP5MC2 (ATP synthase membrane subunit c locus 2)
- AKT3 (AKT serine/threonine kinase 3)
- PKNOX2 (PBX/knotted 1 homeobox 2)
- ANGPTL4 (angiopoietin like 4)
- SERPINA3 (serpin family A member 3)
- B3GNT2 (UDP-GlcNAc:betaGal beta-1,3-N-acetylglucosaminyltransferase 2)
- RGS4 (regulator of G protein signaling 4)
- DLL3 (delta like canonical Notch ligand 3)
- SIPA1L1 (signal induced proliferation associated 1 like 1)
- ICAM1 (intercellular adhesion molecule 1)
- PLAC1 (placenta associated 1)
- MRPL41 (mitochondrial ribosomal protein L41)
- PARVA (parvin alpha)
- KLHL28 (kelch like family member 28)
- BAMBI (BMP and activin membrane bound inhibitor)
- CHRNA2 (cholinergic receptor nicotinic alpha 2 subunit)
- ASB13 (ankyrin repeat and SOCS box containing 13)
- GABRR2 (gamma-aminobutyric acid type A receptor subunit rho2)
- NDRG2 (NDRG family member 2)
- SIM2 (SIM bHLH transcription factor 2)
- HFE (homeostatic iron regulator)
- KLHL25 (kelch like family member 25)
- GREB1L (GREB1 like retinoic acid receptor coactivator)
- CILP (cartilage intermediate layer protein)
- RARB (retinoic acid receptor beta)
- PIGR (polymeric immunoglobulin receptor)
- LUZP4 (leucine zipper protein 4)
- SETMAR (SET and mariner transposase domain methyltransferase)
- FABP4 (fatty acid binding protein 4)
- ACSM3 (acyl-CoA synthetase medium chain family member 3)
- ADAP2 (ArfGAP with dual PH domains 2)
- ARSF (arylsulfatase F)
- ORAI2 (ORAI calcium release-activated calcium modulator 2)
- PLSCR4 (phospholipid scramblase 4)
- FGF4 (fibroblast growth factor 4)
- VAV1 (vav guanine nucleotide exchange factor 1)
- LHX3 (LIM homeobox 3)
- HHIPL2 (HHIP like 2)
- RNF39 (ring finger protein 39)
- GDPD3 (glycerophosphodiester phosphodiesterase domain containing 3)
- TMCC1 (transmembrane and coiled-coil domain family 1)
- SLC4A4 (solute carrier family 4 member 4)
- PEX11A (peroxisomal biogenesis factor 11 alpha)
- OAS1 (2'-5'-oligoadenylate synthetase 1)
- AQP3 (aquaporin 3 (Gill blood group))
- RMND5B (required for meiotic nuclear division 5 homolog B)
- AXIN1 (axin 1)
- CHRNA9 (cholinergic receptor nicotinic alpha 9 subunit)
- RBM47 (RNA binding motif protein 47)
- SCAMP1 (secretory carrier membrane protein 1)
- COQ3 (coenzyme Q3, methyltransferase)
- ESR2 (estrogen receptor 2)
- AMIGO2 (adhesion molecule with Ig like domain 2)
- GK (glycerol kinase)

Decreased expression (99):
- ABL2 (ABL proto-oncogene 2, non-receptor tyrosine kinase)
- ADAMTS1 (ADAM metallopeptidase with thrombospondin type 1 motif 1)
- ANKZF1 (ankyrin repeat and zinc finger peptidyl tRNA hydrolase 1)
- ATP11B (ATPase phospholipid transporting 11B (putative))
- ATP4A (ATPase H+/K+ transporting subunit alpha)
- ATXN2 (ataxin 2)
- BCKDHA (branched chain keto acid dehydrogenase E1 subunit alpha)
- BMPR1B (bone morphogenetic protein receptor type 1B)
- BSCL2 (BSCL2 lipid droplet biogenesis associated, seipin)
- BTBD2 (BTB domain containing 2)
- CCDC87 (coiled-coil domain containing 87)
- CCN1 (cellular communication network factor 1)
- CCN2 (cellular communication network factor 2)
- CCP110 (centriolar coiled-coil protein 110)
- CDC45 (cell division cycle 45)
- CDKN2AIP (CDKN2A interacting protein)
- CHAC1 (ChaC glutathione specific gamma-glutamylcyclotransferase 1)
- CHKB (choline kinase beta)
- CHST15 (carbohydrate sulfotransferase 15)
- CLDN17 (claudin 17)
- COL19A1 (collagen type XIX alpha 1 chain)
- COL5A2 (collagen type V alpha 2 chain)
- CXCL8 (C-X-C motif chemokine ligand 8)
- CYP2J2 (cytochrome P450 family 2 subfamily J member 2)
- DCLRE1A (DNA cross-link repair 1A)
- DECR2 (2,4-dienoyl-CoA reductase 2)
- DHX38 (DEAH-box helicase 38)
- EMC9 (ER membrane protein complex subunit 9)
- ESM1 (endothelial cell specific molecule 1)
- FARP2 (FERM, ARH/RhoGEF and pleckstrin domain protein 2)
- FCGRT (Fc gamma receptor and transporter)
- FGF6 (fibroblast growth factor 6)
- FKBPL (FKBP prolyl isomerase like)
- FZD8 (frizzled class receptor 8)
- GAGE3
- GSTT1 (glutathione S-transferase theta 1)
- HDHD3 (haloacid dehalogenase like hydrolase domain containing 3)
- HGSNAT (heparan-alpha-glucosaminide N-acetyltransferase)
- HIRIP3 (HIRA interacting protein 3)
- HOXB1 (homeobox B1)
- HP1BP3 (heterochromatin protein 1 binding protein 3)
- IFIT1 (interferon induced protein with tetratricopeptide repeats 1)
- IL18 (interleukin 18)
- IL4R (interleukin 4 receptor)
- INHBB (inhibin subunit beta B)
- KCNA6 (potassium voltage-gated channel subfamily A member 6)
- KIF18A (kinesin family member 18A)
- KIFC1 (kinesin family member C1)
- KRT15 (keratin 15)
- LAMP3 (lysosome associated membrane protein 3)
- LOC79999
- MACROH2A2 (macroH2A.2 histone)
- MAP3K14 (mitogen-activated protein kinase kinase kinase 14)
- MAPK3 (mitogen-activated protein kinase 3)
- MEGF6 (multiple EGF like domains 6)
- MICALL2 (MICAL like 2)
- MON1B (MON1 vesicular trafficking associated B)
- MTERF4 (mitochondrial transcription termination factor 4)
- MYL3 (myosin light chain 3)
- MYO1D (myosin ID)
- NTSR1 (neurotensin receptor 1)
- PACSIN3 (protein kinase C and casein kinase substrate in neurons 3)
- PAQR4 (progestin and adipoQ receptor family member 4)
- PLAU (plasminogen activator, urokinase)
- PLCD1 (phospholipase C delta 1)
- PLEKHM2 (pleckstrin homology and RUN domain containing M2)
- PLK2 (polo like kinase 2)
- POLM (DNA polymerase mu)
- POTEKP (POTE ankyrin domain family member K, pseudogene)
- POU5F1B (POU class 5 homeobox 1B)
- PPARG (peroxisome proliferator activated receptor gamma)
- PRKRIP1 (PRKR interacting protein 1)
- PRSS23 (serine protease 23)
- PSMB10 (proteasome 20S subunit beta 10)
- PTX3 (pentraxin 3)
- RASAL1 (RAS protein activator like 1)
- RGS2 (regulator of G protein signaling 2)
- RNF141 (ring finger protein 141)
- RPS6KB2 (ribosomal protein S6 kinase B2)
- S100A1 (S100 calcium binding protein A1)
- SCN1B (sodium voltage-gated channel beta subunit 1)
- SIGIRR (single Ig and TIR domain containing)
- SPAG16 (sperm associated antigen 16)
- TET3 (tet methylcytosine dioxygenase 3)
- TFPT (TCF3 fusion partner)
- THOC1 (THO complex subunit 1)
- TMED1 (transmembrane p24 trafficking protein 1)
- TMEM127 (transmembrane protein 127)
- TOE1 (target of EGR1, exonuclease)
- TRAPPC11 (trafficking protein particle complex subunit 11)
- TSLIG2 (tRNA splicing ligase complex subunit 2)
- VIPR1 (vasoactive intestinal peptide receptor 1)
- VNN3P (vanin 3, pseudogene)
- VPS33A (VPS33A core subunit of CORVET and HOPS complexes)
- VPS37C (VPS37C subunit of ESCRT-I)
- WASHC3 (WASH complex subunit 3)
- XPA (XPA, DNA damage recognition and repair factor)
- ZNF324 (zinc finger protein 324)
- ZNF696 (zinc finger protein 696)

Set: troglitazone-462
